# Piracetam

Organism: Homo sapiens
Source: Enrichr library LINCS L1000 Chem Pert Consensus Sigs
Set type: genes differentially expressed after treatment with a drug or compound
Resource: https://maayanlab.cloud/sigcom-lincs/#/Download

Up-regulated or higher (247):
ABAT ACACB ACO1 AIM2 ALAD ALDH18A1 ALDH2 ALDH6A1 ALOX5AP ANGPT1 ANP32E ANXA10 ANXA6 AP2M1 APBB2 AQP9 ARHGEF6 ARL3 ARMCX2 ATF7IP ATP5MC2 AUTS2 BACE1 BAG3 BAX
BCL3 BDH2 BLNK CA12 CACNB2 CAPNS1 CCR7 CD200 CD40 CD79A CD81 CD83 CDK5R1 CDKN2C CEP68 CHL1 CHMP6 CHRDL1 CHST2 CLDN10 COL18A1 COL5A2 COQ8A COTL1 COX6B1
CPE CREB1 CSAD CTSO CTSS CXCL1 CXCL10 CXCL2 CXCL3 CXCL5 CXCL6 CXCL8 CYBA DAXX DIRAS3 DMD DNAJC12 DSTN ECHDC2 ECI2 EDNRA EFHC1 ENPP2 ESR1 EXTL2
F2RL1 FAM117A FCN1 FKBP11 FMO2 FTO G0S2 GAD1 GALC GALNT2 GAPDH GHR GLRX5 GNAS GNG7 GPM6B GRAMD1C GSTT1 HIP1 HLA-DPB1 HLA-DRA HLA-DRB1 HNRNPA0 HS3ST1 ICAM1
ID3 IGF1 IGFBP4 IKZF1 IL2RG IL6 IL6ST INPP5F IRF8 IRS2 KCNJ16 KCTD14 KDM5A KIF14 KLF2 KLF6 KLF9 KLHL3 LAMA4 LAMC2 LAMP5 LASP1 LDHB LEF1 LEFTY1
LEPR LMO4 LTA4H LTF LY75 MAGEA12 MAGEA3 MAGEA6 MAP2K6 MAPKAPK2 MECOM MEOX2 METRN MGLL MMP1 MMP3 MMP7 MSRB2 MSX1 MT1F NAMPT NAP1L2 NAP1L3 NBPF10 NCAM1
NCOA1 NDN NEFM NFAT5 NINJ1 NKX2-2 NREP OLFML3 PAK1 PAWR PAX5 PCSK1 PDZK1 PEA15 PER2 PIK3CD PLAUR PLBD1 PLEKHB1 PLK1 PLOD2 PLTP POLR2I PPP1R13B PPP3CA
PRMT1 PROM1 PTCH1 PTER PTPN2 QDPR QPCT RABGAP1L RASA4 RASGRP1 RFC2 RHOB RHOBTB3 RHOF RNF128 RNF130 RPS26 RPS5 RUBCNL SCG5 SELE SELENBP1 SERPINA1 SERPINA3 SERPING1
SERPINI1 SETD5 SIDT2 SIK3 SKAP2 SLC25A14 SLC35E3 SLC39A14 SLIT2 SNAP25 SNX10 SOBP SOD2 SORD SPINK1 SPINT2 STAT3 SUMO3 TBC1D1 TBCB TCN1 TCTN1 TESC TFF1 TFF3
TFPI2 TGFBR3 TM9SF3 TNFAIP6 TPBG TRAF1 TSPAN13 TTC3 TUBB2A UBE2E1 UCHL1 UFC1 UGCG UVRAG VCAN WWOX XRCC5 YME1L1 ZBTB38 ZFP36L1 ZNF711 ZNF91

Down-regulated or lower (246):
ABCA3, ABCG2, ACP5, ADAM9, ADCY9, ADRB2, AKAP12, AKR1B10, AKR1C1, AKR1C2, ALOX15B, ALPP, AMIGO2, AMOTL2, ANPEP, ANXA1, ANXA4, AOC1, APOC1, APOE, AQP3, ARF6, ARG2, ARHGAP29, ARHGEF3,
ASPN, ASS1, ATP6V1C1, BCAM, BCAT1, BMP4, CALML5, CAMK2N1, CAPN2, CARMIL1, CASP10, CAVIN2, CCN3, CCNG2, CD1B, CD1E, CD55, CD9, CDC25B, CEACAM1, CEACAM5, CEACAM6, CEMIP, CHAC1, CHRNA3,
CIAO3, CLDN4, CLIC5, CNTNAP2, COL8A2, COMP, CORO2A, CPA3, CRABP2, CRCT1, CSTA, CWH43, CYTL1, DAB2, DENND1B, DNAJA3, DPP4, DSG3, DUSP5, DYSF, E2F2, ECI1, EGLN3, EIF1AY, EMP1,
EPCAM, ESRP1, EXT1, FAP, FBLN1, FBN2, FCGR2B, FGFBP1, FILIP1L, FOXF2, FRMD4B, FST, FUT1, FZD6, GAL, GALNT6, GDF15, GJA1, GNAI1, GPNMB, GPRC5A, GRB7, GTPBP8, HBD, HDAC9,
HGF, HMGB3, HOXD1, HSPB8, IFI27, IFNGR1, IGFBP6, IL20RA, IPO13, ITGB4, ITPR3, JAG1, KHDRBS3, KIAA0930, KLK10, KLK6, KRT14, KRT15, KRT16, KRT17, KRT20, KRT23, KRT6A, KRT6B, KRT81,
LAMA5, LEPROTL1, LGALS2, LGALS3, LGALS3BP, LGR5, LRRC1, LRRC17, LTBP1, LUM, MALL, MCUB, MEA1, MEST, METTL18, MFAP5, MFGE8, MME, MMP13, MRPL13, MRPS16, MYBPC1, NBL1, NDRG1, NECTIN3,
NEDD4, NIT1, NOS3, NPAS2, NPR3, NR1H2, NUDT9, NUPR1, NVL, OSBPL10, PAGE4, PAN2, PANK3, PCNA, PCTP, PDCD10, PDLIM3, PEG10, PIEZO2, PKP2, PLA1A, PLN, PLXNA1, PLXNA2, PPL,
PRKCH, PRSS8, PSG4, PSMB8, PTP4A3, PTPN13, PTPRM, PYCARD, RAP2B, RGCC, RGS13, RHOBTB1, RIN2, ROBO1, RTN2, S100A14, S100A4, S100A7, S100A8, S100A9, S100P, SCD, SCEL, SDC1, SEMA3C,
SFRP4, SGK1, SHB, SIX1, SLC16A1, SLC30A1, SLC38A1, SLC38A2, SLC47A1, SLC6A8, SLC7A5, SLCO3A1, SMYD2, SOCS1, SPP1, SPRR1A, SPRR1B, SPRR2B, STX3, SUPV3L1, SYBU, TBC1D8, TEK, TENT4A, THBS1,
TIMM9, TIMP3, TINAGL1, TM4SF1, TMC5, TNNC1, TOR4A, TPSAB1, TPSB2, TRIB2, TRIB3, TRIM16, TRIM29, TXNDC9, UNC50, USP7, VEGFA, VLDLR, VTCN1, ZFAND6, ZNF512B
